LJP006 HME1 24H-GDC-0941-10
Homo sapiens, Enrichr library LINCS L1000 Chem Pert

Set type: genes differentially expressed after treatment with a drug or compound
Resource: https://clue.io/

Up-regulated or higher (143):
- CFD (complement factor D)
- ANXA4 (annexin A4)
- GPX4 (glutathione peroxidase 4)
- NPIPB3 (nuclear pore complex interacting protein family member B3)
- PDK4 (pyruvate dehydrogenase kinase 4)
- LAMB2 (laminin subunit beta 2)
- RIOK3 (RIO kinase 3)
- ZNF277 (zinc finger protein 277)
- SAT1 (spermidine/spermine N1-acetyltransferase 1)
- CD55 (CD55 molecule (Cromer blood group))
- CREBL2 (cAMP responsive element binding protein like 2)
- LEPROT (leptin receptor overlapping transcript)
- VPS13B (vacuolar protein sorting 13 homolog B)
- SQSTM1 (sequestosome 1)
- ID4 (inhibitor of DNA binding 4)
- GBP2 (guanylate binding protein 2)
- LTBP1 (latent transforming growth factor beta binding protein 1)
- VNN1 (vanin 1)
- TUBA1A (tubulin alpha 1a)
- SOD2 (superoxide dismutase 2)
- MAP1B (microtubule associated protein 1B)
- CRYAB (crystallin alpha B)
- ABCA5 (ATP binding cassette subfamily A member 5)
- EIF2S3 (eukaryotic translation initiation factor 2 subunit gamma)
- BTG1 (BTG anti-proliferation factor 1)
- AMIGO2 (adhesion molecule with Ig like domain 2)
- N4BP2L1 (NEDD4 binding protein 2 like 1)
- CXCL2 (C-X-C motif chemokine ligand 2)
- PRNP (prion protein (Kanno blood group))
- LAMC2 (laminin subunit gamma 2)
- NUPR1 (nuclear protein 1, transcriptional regulator)
- CTSB (cathepsin B)
- SCAMP1 (secretory carrier membrane protein 1)
- IRS1 (insulin receptor substrate 1)
- EIF4B (eukaryotic translation initiation factor 4B)
- CFLAR (CASP8 and FADD like apoptosis regulator)
- VAT1 (vesicle amine transport 1)
- LOC100505650
- TPP1 (tripeptidyl peptidase 1)
- BAG6 (BAG cochaperone 6)
- ABCC3 (ATP binding cassette subfamily C member 3)
- SIDT2 (SID1 transmembrane family member 2)
- NPC1 (NPC intracellular cholesterol transporter 1)
- CTDSP2 (CTD small phosphatase 2)
- HMGA2 (high mobility group AT-hook 2)
- LMBRD1 (LMBR1 domain containing 1)
- H2AC25 (H2A clustered histone 25)
- PAWR (pro-apoptotic WT1 regulator)
- NOP53 (NOP53 ribosome biogenesis factor)
- LRP10 (LDL receptor related protein 10)
- IGBP1 (immunoglobulin binding protein 1)
- EIF2D (eukaryotic translation initiation factor 2D)
- CDIPT (CDP-diacylglycerol--inositol 3-phosphatidyltransferase)
- SNHG32 (small nucleolar RNA host gene 32)
- LAMA3 (laminin subunit alpha 3)
- F2RL1 (F2R like trypsin receptor 1)
- AHNAK2 (AHNAK nucleoprotein 2)
- IRS2 (insulin receptor substrate 2)
- MAN2B1 (mannosidase alpha class 2B member 1)
- FXR1 (FMR1 autosomal homolog 1)
- GULP1 (GULP PTB domain containing engulfment adaptor 1)
- RASGRP1 (RAS guanyl releasing protein 1)
- DIAPH2 (diaphanous related formin 2)
- S100A7 (S100 calcium binding protein A7)
- NBR1 (NBR1 autophagy cargo receptor)
- SINHCAF (SIN3-HDAC complex associated factor)
- TFPI (tissue factor pathway inhibitor)
- KDM5B (lysine demethylase 5B)
- DHRS7 (dehydrogenase/reductase 7)
- LETMD1 (LETM1 domain containing 1)
- CLEC7A (C-type lectin domain containing 7A)
- TNFSF10 (TNF superfamily member 10)
- CUTA (cutA divalent cation tolerance homolog)
- CAMLG (calcium modulating ligand)
- CHPT1 (choline phosphotransferase 1)
- FOXO4 (forkhead box O4)
- EIF3G (eukaryotic translation initiation factor 3 subunit G)
- DUSP1 (dual specificity phosphatase 1)
- HBP1 (HMG-box transcription factor 1)
- ADGRG6 (adhesion G protein-coupled receptor G6)
- COQ8A (coenzyme Q8A)
- CST1 (cystatin SN)
- ABCA1 (ATP binding cassette subfamily A member 1)
- MMP1 (matrix metallopeptidase 1)
- FMOD (fibromodulin)
- USP9X (ubiquitin specific peptidase 9 X-linked)
- LTA4H (leukotriene A4 hydrolase)
- FAXDC2 (fatty acid hydroxylase domain containing 2)
- EIF3F (eukaryotic translation initiation factor 3 subunit F)
- WDR45 (WD repeat domain 45)
- RPL31 (ribosomal protein L31)
- BNIP3L (BCL2 interacting protein 3 like)
- HOOK2 (hook microtubule tethering protein 2)
- DUSP4 (dual specificity phosphatase 4)
- ATM (ATM serine/threonine kinase)
- CTSF (cathepsin F)
- EGFR (epidermal growth factor receptor)
- PLCB4 (phospholipase C beta 4)
- CCDC92 (coiled-coil domain containing 92)
- SGK1 (serum/glucocorticoid regulated kinase 1)
- TSPAN31 (tetraspanin 31)
- LGALS3 (galectin 3)
- IGF2BP2 (insulin like growth factor 2 mRNA binding protein 2)
- POLR1D (RNA polymerase I and III subunit D)
- TFPI2 (tissue factor pathway inhibitor 2)
- RARRES1 (retinoic acid receptor responder 1)
- FZD5 (frizzled class receptor 5)
- SERPINF1 (serpin family F member 1)
- RB1CC1 (RB1 inducible coiled-coil 1)
- CD59 (CD59 molecule (CD59 blood group))
- GABARAPL1 (GABA type A receptor associated protein like 1)
- OPTN (optineurin)
- QARS
- MXI1 (MAX interactor 1, dimerization protein)
- CFB (complement factor B)
- IFITM1 (interferon induced transmembrane protein 1)
- LAMB3 (laminin subunit beta 3)
- GPX3 (glutathione peroxidase 3)
- MAF (MAF bZIP transcription factor)
- IDS (iduronate 2-sulfatase)
- FYN (FYN proto-oncogene, Src family tyrosine kinase)
- CHI3L1 (chitinase 3 like 1)
- LXN (latexin)
- SDCBP (syndecan binding protein)
- PI3 (peptidase inhibitor 3)
- ATP9A (ATPase phospholipid transporting 9A)
- RNASET2 (ribonuclease T2)
- PLEKHA5 (pleckstrin homology domain containing A5)
- RPL14 (ribosomal protein L14)
- TIMP2 (TIMP metallopeptidase inhibitor 2)
- REG1A (regenerating family member 1 alpha)
- ITGAV (integrin subunit alpha V)
- AOX1 (aldehyde oxidase 1)
- CD14 (CD14 molecule)
- EIF3E (eukaryotic translation initiation factor 3 subunit E)
- SERINC1 (serine incorporator 1)
- TMEM140 (transmembrane protein 140)
- ST6GALNAC2 (ST6 N-acetylgalactosaminide alpha-2,6-sialyltransferase 2)
- SERPINA3 (serpin family A member 3)
- GARRE1 (granule associated Rac and RHOG effector 1)
- MAFF (MAF bZIP transcription factor F)
- CDC42BPA (CDC42 binding protein kinase alpha)
- MACF1 (microtubule actin crosslinking factor 1)

Down-regulated or lower (148):
- STMN1 (stathmin 1)
- RFC4 (replication factor C subunit 4)
- PCLAF (PCNA clamp associated factor)
- ECT2 (epithelial cell transforming 2)
- SHCBP1 (SHC binding and spindle associated 1)
- LMNB1 (lamin B1)
- USP13 (ubiquitin specific peptidase 13)
- CDK1 (cyclin dependent kinase 1)
- GATA3 (GATA binding protein 3)
- POLA2 (DNA polymerase alpha 2, accessory subunit)
- UBE2S (ubiquitin conjugating enzyme E2 S)
- YKT6 (YKT6 vesicular SNARE protein)
- DDIT4 (DNA damage inducible transcript 4)
- NUSAP1 (nucleolar and spindle associated protein 1)
- PSAT1 (phosphoserine aminotransferase 1)
- FEN1 (flap structure-specific endonuclease 1)
- RPA2 (replication protein A2)
- PHGDH (phosphoglycerate dehydrogenase)
- RAD23B (RAD23 nucleotide excision repair protein B)
- LSM5 (LSM5 homolog, U6 small nuclear RNA and mRNA degradation associated)
- PRC1 (protein regulator of cytokinesis 1)
- ENPP2 (ectonucleotide pyrophosphatase/phosphodiesterase 2)
- ANP32E (acidic nuclear phosphoprotein 32 family member E)
- SDC1 (syndecan 1)
- ELAVL1 (ELAV like RNA binding protein 1)
- TUBA4A (tubulin alpha 4a)
- CENPA (centromere protein A)
- AURKA (aurora kinase A)
- CCNF (cyclin F)
- SMC2 (structural maintenance of chromosomes 2)
- SKP2 (S-phase kinase associated protein 2)
- CKS2 (CDC28 protein kinase regulatory subunit 2)
- H2AX (H2A.X variant histone)
- TRIP13 (thyroid hormone receptor interactor 13)
- ELOVL6 (ELOVL fatty acid elongase 6)
- SUV39H1 (SUV39H1 histone lysine methyltransferase)
- ZWILCH (zwilch kinetochore protein)
- MCM6 (minichromosome maintenance complex component 6)
- GINS2 (GINS complex subunit 2)
- CIT (citron rho-interacting serine/threonine kinase)
- PARP2 (poly(ADP-ribose) polymerase 2)
- MCM5 (minichromosome maintenance complex component 5)
- SDF2L1 (stromal cell derived factor 2 like 1)
- RAD51AP1 (RAD51 associated protein 1)
- PCNA (proliferating cell nuclear antigen)
- MYBL2 (MYB proto-oncogene like 2)
- HMGCS1 (3-hydroxy-3-methylglutaryl-CoA synthase 1)
- FANCI (FA complementation group I)
- PRKACB (protein kinase cAMP-activated catalytic subunit beta)
- TMPO (thymopoietin)
- NME1 (NME/NM23 nucleoside diphosphate kinase 1)
- APOBEC3B (apolipoprotein B mRNA editing enzyme catalytic subunit 3B)
- NCAPG (non-SMC condensin I complex subunit G)
- VBP1 (VHL binding protein 1)
- HSPH1 (heat shock protein family H (Hsp110) member 1)
- ICMT (isoprenylcysteine carboxyl methyltransferase)
- BARD1 (BRCA1 associated RING domain 1)
- GGCT (gamma-glutamylcyclotransferase)
- DTL (denticleless E3 ubiquitin protein ligase adapter)
- BIRC5 (baculoviral IAP repeat containing 5)
- MCAM (melanoma cell adhesion molecule)
- TUBG1 (tubulin gamma 1)
- SRSF3 (serine and arginine rich splicing factor 3)
- TPX2 (TPX2 microtubule nucleation factor)
- DONSON (DNA replication fork stabilization factor DONSON)
- MSH2 (mutS homolog 2)
- ACSL1 (acyl-CoA synthetase long chain family member 1)
- ARPC5L (actin related protein 2/3 complex subunit 5 like)
- RPA3 (replication protein A3)
- CDCA3 (cell division cycle associated 3)
- EZH2 (enhancer of zeste 2 polycomb repressive complex 2 subunit)
- CCNA2 (cyclin A2)
- PBK (PDZ binding kinase)
- CEP55 (centrosomal protein 55)
- GINS1 (GINS complex subunit 1)
- BRCA1 (BRCA1 DNA repair associated)
- CDC25A (cell division cycle 25A)
- KIF18B (kinesin family member 18B)
- TYMS (thymidylate synthetase)
- MKI67 (marker of proliferation Ki-67)
- RANBP1 (RAN binding protein 1)
- SPAG5 (sperm associated antigen 5)
- RAD51 (RAD51 recombinase)
- DNAJC9 (DnaJ heat shock protein family (Hsp40) member C9)
- CDC7 (cell division cycle 7)
- GTSE1 (G2 and S-phase expressed 1)
- CYCS (cytochrome c, somatic)
- CKAP2 (cytoskeleton associated protein 2)
- HACD3 (3-hydroxyacyl-CoA dehydratase 3)
- ATAD2 (ATPase family AAA domain containing 2)
- NEIL3 (nei like DNA glycosylase 3)
- AURKB (aurora kinase B)
- RFC5 (replication factor C subunit 5)
- FOXM1 (forkhead box M1)
- MAD2L1 (mitotic arrest deficient 2 like 1)
- BUB1 (BUB1 mitotic checkpoint serine/threonine kinase)
- RRM2 (ribonucleotide reductase regulatory subunit M2)
- EXO1 (exonuclease 1)
- ZWINT (ZW10 interacting kinetochore protein)
- CENPU (centromere protein U)
- MCM10 (minichromosome maintenance 10 replication initiation factor)
- CDC45 (cell division cycle 45)
- IRX5 (iroquois homeobox 5)
- DEPDC1 (DEP domain containing 1)
- CDC42 (cell division cycle 42)
- CENPE (centromere protein E)
- SPC25 (SPC25 component of NDC80 kinetochore complex)
- SMC4 (structural maintenance of chromosomes 4)
- NDC80 (NDC80 kinetochore complex component)
- MLEC (malectin)
- CKS1B (CDC28 protein kinase regulatory subunit 1B)
- CEP15 (centrosomal protein 15)
- NCBP1 (nuclear cap binding protein subunit 1)
- KIF23 (kinesin family member 23)
- MCM3 (minichromosome maintenance complex component 3)
- RAD51C (RAD51 paralog C)
- KIF20A (kinesin family member 20A)
- KIF11 (kinesin family member 11)
- CDC6 (cell division cycle 6)
- RFC3 (replication factor C subunit 3)
- IDI1 (isopentenyl-diphosphate delta isomerase 1)
- NCAPH (non-SMC condensin I complex subunit H)
- BORA (BORA aurora kinase A activator)
- TIMELESS (timeless circadian regulator)
- TK1 (thymidine kinase 1)
- GRIA2 (glutamate ionotropic receptor AMPA type subunit 2)
- MELK (maternal embryonic leucine zipper kinase)
- PLK1 (polo like kinase 1)
- MYCBP (MYC binding protein)
- LIG1 (DNA ligase 1)
- DLGAP5 (DLG associated protein 5)
- IGL (immunoglobulin lambda locus)
- VRK1 (VRK serine/threonine kinase 1)
- ORC6 (origin recognition complex subunit 6)
- NCAPG2 (non-SMC condensin II complex subunit G2)
- CDCA8 (cell division cycle associated 8)
- NEK2 (NIMA related kinase 2)
- CDKN3 (cyclin dependent kinase inhibitor 3)
- OIP5 (Opa interacting protein 5)
- LSM4 (LSM4 homolog, U6 small nuclear RNA and mRNA degradation associated)
- RACGAP1 (Rac GTPase activating protein 1)
- ILF2 (interleukin enhancer binding factor 2)
- INSIG1 (insulin induced gene 1)
- SUB1 (SUB1 regulator of transcription)
- PRG2 (proteoglycan 2, pro eosinophil major basic protein)
- ASF1B (anti-silencing function 1B histone chaperone)
- COPS7A (COP9 signalosome subunit 7A)
- TACC3 (transforming acidic coiled-coil containing protein 3)
